# Celecoxib_NCI-H596

Organism: Homo sapiens
Source: Harmonizome dataset Tahoe Therapeutics Tahoe 100M Perturbation Atlas
Set type: drug perturbation
Association: gene-drug perturbation associations by differential expression of gene following drug perturbation
Measurement: gene expression by RNA-seq

Celecoxib perturbation in NCI-H596 cell line (Tahoe Therapeutics)

Increased expression (100):
PDE3A, PDE4D, COL8A1, PDE10A, LDHA, EFNA5, ABL2, TENT5A, ARID1B, TBC1D22A, SOS1, PLEKHA5, TNKS, WWOX, PDLIM5, WWTR1, KMT5B, NPEPPS, LSAMP, LAMC1, RPL36, RPL11, TANC1, ACTN4, PITPNC1,
HDLBP, TXNRD1, PDZD8, ZNF292, CNOT2, ITGA2, HDAC4, SMARCC1, NAMPT, DDX17, PGK1, CREBBP, RPL12, MARK3, PPP1R12B, ZSWIM6, NAP1L1, CALM2, CAMSAP2, MAML3, RUNX1, CD109, SPAG9, PDE8A, HIVEP2,
PSME4, PTPRD, PICALM, RPS12, RPL26, TPR, TAS2R14, ZNF638, MYO1E, USP34, RPS13, ERC2, ATXN2, RPS25, NT5C2, NBAS, EIF1, RPL23, SETD5, HNRNPA2B1, FAM168A, MT2A, THOC2, RPL19, PLOD2,
JMJD1C, VCL, BAIAP2L1, PHLDA1, ELL2, MGAT5, CXCL8, CDH11, SIPA1L3, ATRX, TMSB10, PKM, RPL38, CSDE1, TPT1, TTC17, RPS29, RPL15, DTNA, BRIP1, ERRFI1, RPS19, EGFR, RPS27, RPS23

Decreased expression (100):
GBE1 FN1 TRIO KMT2C IGFBP3 FNDC3B PRKCA VIM VMP1 FTH1 GNPDA1 HSPA5 ZBTB20 LIMCH1 IGF2 ASH1L HELZ HSP90B1 EEF2 RORA PTK2 FLNB RAB10 GOLGB1 CD55
NFIA GMDS FMNL2 HNRNPC YWHAZ PABPC1 IMMP2L CANX PRRC2B MATR3 AKAP9 SEC31A MKLN1 PRRC2C FAM13A NCOR1 LRBA HNRNPU RPL37A ACTG1 HUWE1 MED13L SLC38A2 TFG RAD51B
PLCB1 RPL7 PTMA ASPH ZCCHC7 NIPBL DCBLD2 ITGB1 TENM3 RSF1 GPRC5A UBR5 ENO1 TPD52 PARD3 OGA MMAB IGF1R SMYD3 RBPJ AHNAK GOLGA4 KDM2A RPL31 WNK1
SEMA3A LOC112694756 NPM1 ROBO2 SLC2A3 POTEF RBM39 ESYT2 RPS8 SERPINE1 P4HA1 TTC3 LUC7L3 EXOC6B TEAD1 RPL5 MYOF AKAP12 TRIP12 B2M RPS6 LRRFIP1 RPS21 SBF2 SPTBN1
